# BRD-K57080016_selumetinib_MDAMB231_3_h_0.04_um

Organism: Homo sapiens
Source: Harmonizome dataset LINCS L1000 CMAP Signatures of Differentially Expressed Genes for Small Molecules
Set type: small molecule perturbation
Association: gene-small molecule associations by differential expression of gene following small molecule perturbation
Measurement: gene expression by L1000 assay

Increased expression (23):
1060P11.3 AQP3 CA12 CDH2 CEBPA CEMIP CLCA2 DHRS2 DSG3 ERBB2 GAS1 HERPUD1 IGFBP5 LTBP1 RPS6KA2 SELENOP SERPINB13 SPRR1A SPRR1B SPRR2B SPRR3 TRAM1 WNT5A

Decreased expression (34):
ADRB2, AGR2, AMIGO2, ANXA3, BEX3, CCL5, DMXL2, DUSP4, DUSP6, EGR3, ENC1, EPCAM, FAS, FOSL1, FTH1, GDF15, HMGA2, IER3, ITGAM, KIF5C, KRT19, MAFF, MCTP1, MLPH, MYC,
PHLDA1, PHLDA2, RTN1, SMURF2, SOX9, SPP1, STEAP1, STX1A, TNFRSF21
